# LJP006 PC3 24H-A443654-0.37

Organism: Homo sapiens
Source: Enrichr library LINCS L1000 Chem Pert
Set type: genes differentially expressed after treatment with a drug or compound
Resource: https://clue.io/

Up-regulated or higher (83):
A2M ABCB1 ADAM28 ASNS BCL6 C21orf91 CCNA1 CCNB1IP1 CD36 CDKN2A CHERP CKS2 COL4A1 COQ8A CTH DDIT4 DDX39A DNAJC12 EXOSC4 F2RL1 FASTKD5 FOLR1 GAB2 GAS1 GPX2
H2AC25 HERPUD1 HEY1 HHEX HLA-DMA HSD17B11 HSPH1 ICAM3 IFI27 IL6R ITGA7 KLF9 KLK10 KRT23 LGALS3 LGALS4 LPAR6 MAOA MEIS1 MT1E MT1F MT1G MT1H MT1HL1 MX2
NEDD9 NFKBIB PCK1 PHGDH PLA2G2A PMAIP1 POLR1D PPA1 PRNP PRPF4 PYCARD RAP1GAP2 REC8 RGS4 RGS5 SAT1 SCAND1 SCG2 SELENOP SH3GLB1 SLC52A2 SLC7A1 SNX6 SST STAP2
SYBU TFF1 TMT1A TSC22D3 TSPAN7 TUFT1 VNN1 WT1

Down-regulated or lower (85):
- ALDH1A3 (aldehyde dehydrogenase 1 family member A3)
- ALOX5AP (arachidonate 5-lipoxygenase activating protein)
- AMDHD2 (amidohydrolase domain containing 2)
- ATF5 (activating transcription factor 5)
- ATP2C1 (ATPase secretory pathway Ca2+ transporting 1)
- B9D1 (B9 domain containing 1)
- BASP1 (brain abundant membrane attached signal protein 1)
- BCL2 (BCL2 apoptosis regulator)
- BIK (BCL2 interacting killer)
- BNIP3 (BCL2 interacting protein 3)
- CAV1 (caveolin 1)
- CD24 (CD24 molecule)
- CDH3 (cadherin 3)
- CENPU (centromere protein U)
- CIRBP (cold inducible RNA binding protein)
- CLSTN1 (calsyntenin 1)
- COL1A2 (collagen type I alpha 2 chain)
- COMT (catechol-O-methyltransferase)
- CYP1B1 (cytochrome P450 family 1 subfamily B member 1)
- DMXL2 (Dmx like 2)
- FBN1 (fibrillin 1)
- FGF13 (fibroblast growth factor 13)
- FIS1 (fission, mitochondrial 1)
- FXYD2 (FXYD domain containing ion transport regulator 2)
- GALC (galactosylceramidase)
- GALE (UDP-galactose-4-epimerase)
- GALNT11 (polypeptide N-acetylgalactosaminyltransferase 11)
- GALNT7 (polypeptide N-acetylgalactosaminyltransferase 7)
- GLO1 (glyoxalase I)
- GNG11 (G protein subunit gamma 11)
- GPRC5A (G protein-coupled receptor class C group 5 member A)
- H4C3 (H4 clustered histone 3)
- IDH2 (isocitrate dehydrogenase (NADP(+)) 2)
- IFITM3 (interferon induced transmembrane protein 3)
- IGFBP3 (insulin like growth factor binding protein 3)
- IKBKE (inhibitor of nuclear factor kappa B kinase subunit epsilon)
- INHBA (inhibin subunit beta A)
- KRT15 (keratin 15)
- LOXL2 (lysyl oxidase like 2)
- LSS (lanosterol synthase)
- LTBP1 (latent transforming growth factor beta binding protein 1)
- LTF (lactotransferrin)
- MAL (mal, T cell differentiation protein (MAL blood group))
- MAPKAPK3 (MAPK activated protein kinase 3)
- MET (MET proto-oncogene, receptor tyrosine kinase)
- MMP1 (matrix metallopeptidase 1)
- MMP3 (matrix metallopeptidase 3)
- NEBL (nebulette)
- P4HA1 (prolyl 4-hydroxylase subunit alpha 1)
- PAPSS2 (3'-phosphoadenosine 5'-phosphosulfate synthase 2)
- PBX3 (PBX homeobox 3)
- PCCB (propionyl-CoA carboxylase subunit beta)
- PCDH9 (protocadherin 9)
- PDXK (pyridoxal kinase)
- PFKP (phosphofructokinase, platelet)
- PGD (phosphogluconate dehydrogenase)
- PPIC (peptidylprolyl isomerase C)
- PPIE (peptidylprolyl isomerase E)
- PPP1R1A (protein phosphatase 1 regulatory inhibitor subunit 1A)
- PSIP1 (PC4 and SRSF1 interacting protein 1)
- PXDN (peroxidasin)
- RANBP1 (RAN binding protein 1)
- RFC2 (replication factor C subunit 2)
- RGS2 (regulator of G protein signaling 2)
- RRM2 (ribonucleotide reductase regulatory subunit M2)
- S100A8 (S100 calcium binding protein A8)
- S100A9 (S100 calcium binding protein A9)
- SEMA3C (semaphorin 3C)
- SESN1 (sestrin 1)
- SKIC8 (SKI8 subunit of superkiller complex)
- SNAP25 (synaptosome associated protein 25)
- SPOCK1 (SPARC (osteonectin), cwcv and kazal like domains proteoglycan 1)
- SULF1 (sulfatase 1)
- TCF3 (transcription factor 3)
- TFAP2B (transcription factor AP-2 beta)
- TMSB15A (thymosin beta 15A)
- TPSAB1 (tryptase alpha/beta 1)
- TPSB2 (tryptase beta 2)
- TRIM16 (tripartite motif containing 16)
- UGP2 (UDP-glucose pyrophosphorylase 2)
- WNT5A (Wnt family member 5A)
- WSB1 (WD repeat and SOCS box containing 1)
- WWTR1 (WW domain containing transcription regulator 1)
- ZKSCAN1 (zinc finger with KRAB and SCAN domains 1)
- ZNF185 (zinc finger protein 185 with LIM domain)
